Gene list: LJP006 BT20 3H-Y-39983-10
Species: Homo sapiens
Database: Enrichr library LINCS L1000 Chem Pert
Set type: genes differentially expressed after treatment with a drug or compound
Resource: https://clue.io/

Up-regulated or higher (32):
- GRB7 (growth factor receptor bound protein 7)
- ASPH (aspartate beta-hydroxylase)
- TMEM158 (transmembrane protein 158)
- CYBRD1 (cytochrome b reductase 1)
- GSN (gelsolin)
- CRABP2 (cellular retinoic acid binding protein 2)
- TCF7L2 (transcription factor 7 like 2)
- PTPRE (protein tyrosine phosphatase receptor type E)
- ITGB6 (integrin subunit beta 6)
- TCFL5 (transcription factor like 5)
- CLDN8 (claudin 8)
- RAMP1 (receptor activity modifying protein 1)
- TFAP2B (transcription factor AP-2 beta)
- SCYL3 (SCY1 like pseudokinase 3)
- FBN2 (fibrillin 2)
- MYOF (myoferlin)
- SYNM (synemin)
- MAOA (monoamine oxidase A)
- GABRP (gamma-aminobutyric acid type A receptor subunit pi)
- GREM1 (gremlin 1, DAN family BMP antagonist)
- CD52 (CD52 molecule)
- IL1R1 (interleukin 1 receptor type 1)
- PRKACB (protein kinase cAMP-activated catalytic subunit beta)
- RGCC (regulator of cell cycle)
- MAN1A1 (mannosidase alpha class 1A member 1)
- LSR (lipolysis stimulated lipoprotein receptor)
- EPCAM (epithelial cell adhesion molecule)
- ALDH7A1 (aldehyde dehydrogenase 7 family member A1)
- ZDHHC6 (zDHHC palmitoyltransferase 6)
- CCDC92 (coiled-coil domain containing 92)
- SFRP1 (secreted frizzled related protein 1)
- PRKCA (protein kinase C alpha)

Down-regulated or lower (69):
RPS4Y1, COL1A1, PRDX4, AGT, KRT14, SFN, TCF4, TAGLN, CHI3L1, ID4, C1QA, KRT10, TRIM29, DLC1, BEX1, LTBP1, CCN1, DUSP22, MAL, HMOX1, FSTL1, SOX4, TIMP1, ADGRG2, SPRR2B,
TNFSF10, C1S, COL3A1, KRT6A, NNMT, IGF2BP3, IFI27, AQP1, BAMBI, BST2, HOXA10, GLDC, GTPBP8, EGR1, SERPINE1, MAGEA3, CD320, DMD, MGST2, CDKN2A, PHACTR2, IGKV4-1, MAGEA6, SPRR1B, IGFBP5,
COL6A3, SPRR1A, CCNF, NRN1, SMAGP, ADM, MTSS1, CFI, IFITM1, AURKA, CBR3, NRCAM, ADAMTS1, BGN, COL1A2, ENDOD1, CEBPA, ZIC1, FZD7
